# CPC013 VCAP 24H-BRD-K42687792-10.0

Organism: Homo sapiens
Source: Enrichr library LINCS L1000 Chem Pert
Set type: genes differentially expressed after treatment with a drug or compound
Resource: https://clue.io/

Up-regulated or higher (61):
- ALDH3B1 (aldehyde dehydrogenase 3 family member B1)
- DLK2 (delta like non-canonical Notch ligand 2)
- BTC (betacellulin)
- GRWD1 (glutamate rich WD repeat containing 1)
- ALDH6A1 (aldehyde dehydrogenase 6 family member A1)
- ATP2A3 (ATPase sarcoplasmic/endoplasmic reticulum Ca2+ transporting 3)
- GGA3 (golgi associated, gamma adaptin ear containing, ARF binding protein 3)
- BZW2 (basic leucine zipper and W2 domains 2)
- ATP6V0C (ATPase H+ transporting V0 subunit c)
- COG7 (component of oligomeric golgi complex 7)
- GAP43 (growth associated protein 43)
- H4C4 (H4 clustered histone 4)
- SLC35F6 (solute carrier family 35 member F6)
- NISCH (nischarin)
- COL4A1 (collagen type IV alpha 1 chain)
- ELK4 (ETS transcription factor ELK4)
- RFX5 (regulatory factor X5)
- ST6GALNAC2 (ST6 N-acetylgalactosaminide alpha-2,6-sialyltransferase 2)
- CROCC (ciliary rootlet coiled-coil, rootletin)
- ACHE (acetylcholinesterase (Yt blood group))
- USP14 (ubiquitin specific peptidase 14)
- UTP25 (UTP25 small subunit processome component)
- IGHM (immunoglobulin heavy constant mu)
- SLC25A46 (solute carrier family 25 member 46)
- ABI2 (abl interactor 2)
- IL6ST (interleukin 6 cytokine family signal transducer)
- ADGRB3 (adhesion G protein-coupled receptor B3)
- DYNLL1 (dynein light chain LC8-type 1)
- PPP2R5A (protein phosphatase 2 regulatory subunit B'alpha)
- ARAP2 (ArfGAP with RhoGAP domain, ankyrin repeat and PH domain 2)
- BIN3-IT1 (BIN3 intronic transcript 1)
- FLT1 (fms related receptor tyrosine kinase 1)
- HAUS7 (HAUS augmin like complex subunit 7)
- FLNA (filamin A)
- ASS1 (argininosuccinate synthase 1)
- HHLA1 (HHLA1 neighbor of OC90)
- BABAM2 (BRISC and BRCA1 A complex member 2)
- CACFD1 (calcium channel flower domain containing 1)
- DSP (desmoplakin)
- CDK1 (cyclin dependent kinase 1)
- CCDC93 (CCC complex scaffolding subunit CCDC93)
- CHD3 (chromodomain helicase DNA binding protein 3)
- PKIG (cAMP-dependent protein kinase inhibitor gamma)
- GYS1 (glycogen synthase 1)
- DUSP7 (dual specificity phosphatase 7)
- EVA1B (eva-1 homolog B)
- KRT84 (keratin 84)
- CIB2 (calcium and integrin binding family member 2)
- CNDP2 (carnosine dipeptidase 2)
- PIK3C3 (phosphatidylinositol 3-kinase catalytic subunit type 3)
- CRB1 (crumbs cell polarity complex component 1)
- AURKA (aurora kinase A)
- E2F4 (E2F transcription factor 4)
- KNOP1 (lysine rich nucleolar protein 1)
- CREBBP (CREB binding lysine acetyltransferase)
- DTNB (dystrobrevin beta)
- KXD1 (KxDL motif containing 1)
- HIF1A (hypoxia inducible factor 1 subunit alpha)
- GPER1 (G protein-coupled estrogen receptor 1)
- NR1I2 (nuclear receptor subfamily 1 group I member 2)
- ETHE1 (ETHE1 persulfide dioxygenase)

Down-regulated or lower (98):
- KLK3 (kallikrein related peptidase 3)
- ENDOU (endonuclease, poly(U) specific)
- IFNA14 (interferon alpha 14)
- ACLY (ATP citrate lyase)
- NRSN2 (neurensin 2)
- DPT (dermatopontin)
- RTN3 (reticulon 3)
- KLHL20 (kelch like family member 20)
- NRXN2 (neurexin 2)
- MIA2 (MIA SH3 domain ER export factor 2)
- YRDC (yrdC N6-threonylcarbamoyltransferase domain containing)
- ST8SIA3 (ST8 alpha-N-acetyl-neuraminide alpha-2,8-sialyltransferase 3)
- KDM4A (lysine demethylase 4A)
- SMC3 (structural maintenance of chromosomes 3)
- INPP5D (inositol polyphosphate-5-phosphatase D)
- TGM2 (transglutaminase 2)
- CEP72 (centrosomal protein 72)
- RREB1 (ras responsive element binding protein 1)
- ATP2B1 (ATPase plasma membrane Ca2+ transporting 1)
- NOX4 (NADPH oxidase 4)
- NPM3 (nucleophosmin/nucleoplasmin 3)
- YIPF1 (Yip1 domain family member 1)
- REEP4 (receptor accessory protein 4)
- KCNN4 (potassium calcium-activated channel subfamily N member 4)
- TAF6 (TATA-box binding protein associated factor 6)
- CXXC1 (CXXC finger protein 1)
- NR4A3 (nuclear receptor subfamily 4 group A member 3)
- ATF1 (activating transcription factor 1)
- PRDM9 (PR/SET domain 9)
- TAX1BP1 (Tax1 binding protein 1)
- CASP1 (caspase 1)
- CALU (calumenin)
- ITIH4 (inter-alpha-trypsin inhibitor heavy chain 4)
- IBTK (inhibitor of Bruton tyrosine kinase)
- IDH3A (isocitrate dehydrogenase (NAD(+)) 3 catalytic subunit alpha)
- RADX (RPA1 related single stranded DNA binding protein, X-linked)
- PRAMEF11 (PRAME family member 11)
- CYLC1 (cylicin 1)
- ITGA8 (integrin subunit alpha 8)
- NTRK2 (neurotrophic receptor tyrosine kinase 2)
- HTR3A (5-hydroxytryptamine receptor 3A)
- P2RY2 (purinergic receptor P2Y2)
- ZNRF4 (zinc and ring finger 4)
- CLN5 (CLN5 lysosomal BMP synthase)
- KCNMA1 (potassium calcium-activated channel subfamily M alpha 1)
- LOXL3 (lysyl oxidase like 3)
- IQCH (IQ motif containing H)
- SRCAP (Snf2 related CREBBP activator protein)
- RENBP (renin binding protein)
- MYO10 (myosin X)
- TCF12 (transcription factor 12)
- ARHGEF18 (Rho/Rac guanine nucleotide exchange factor 18)
- PRKCI (protein kinase C iota)
- AK2 (adenylate kinase 2)
- HSPG2 (heparan sulfate proteoglycan 2)
- PRDM5 (PR/SET domain 5)
- IFNW1 (interferon omega 1)
- GGA2 (golgi associated, gamma adaptin ear containing, ARF binding protein 2)
- ZRSR2 (zinc finger CCCH-type, RNA binding motif and serine/arginine rich 2)
- RBCK1 (RANBP2-type and C3HC4-type zinc finger containing 1)
- NOX1 (NADPH oxidase 1)
- NPM1 (nucleophosmin 1)
- ACAA2 (acetyl-CoA acyltransferase 2)
- WNT7A (Wnt family member 7A)
- IL22RA1 (interleukin 22 receptor subunit alpha 1)
- ID4 (inhibitor of DNA binding 4)
- NPEPL1 (aminopeptidase like 1)
- NFATC4 (nuclear factor of activated T cells 4)
- IER3IP1 (immediate early response 3 interacting protein 1)
- TSKU (tsukushi, small leucine rich proteoglycan)
- DTX2 (deltex E3 ubiquitin ligase 2)
- TAF4 (TATA-box binding protein associated factor 4)
- TCF3 (transcription factor 3)
- HTR5A (5-hydroxytryptamine receptor 5A)
- WSB2 (WD repeat and SOCS box containing 2)
- RPA1 (replication protein A1)
- NRTN (neurturin)
- IFNGR1 (interferon gamma receptor 1)
- IL1R1 (interleukin 1 receptor type 1)
- ASAP2 (ArfGAP with SH3 domain, ankyrin repeat and PH domain 2)
- ACTG1 (actin gamma 1)
- TERF1 (telomeric repeat binding factor 1)
- INHBE (inhibin subunit beta E)
- P2RY14 (purinergic receptor P2Y14)
- ALOX5AP (arachidonate 5-lipoxygenase activating protein)
- CAPG (capping actin protein, gelsolin like)
- PRAMEF12 (PRAME family member 12)
- HNRNPH3 (heterogeneous nuclear ribonucleoprotein H3)
- NPAS2 (neuronal PAS domain protein 2)
- BBIP1 (BBSome interacting protein 1)
- PKLR (pyruvate kinase L/R)
- ZNF329 (zinc finger protein 329)
- BMP3 (bone morphogenetic protein 3)
- NRF1 (nuclear respiratory factor 1)
- MLX (MAX dimerization protein MLX)
- CD27 (CD27 molecule)
- COPZ1 (coat protein complex I subunit zeta 1)
- TES (testin LIM domain protein)
